Gene list: CPC006 MDST8 6H-BRD-K73319509-40.0
Species: Homo sapiens
Database: Enrichr library LINCS L1000 Chem Pert
Set type: genes differentially expressed after treatment with a drug or compound
Resource: https://clue.io/

Up-regulated or higher (69):
AASS, ABHD6, AK2, ATN1, BMP15, CASP1, CCL2, CD4, COLGALT2, COPS7B, COPS8, CPD, DCAF8, DDX28, DEFB1, DOCK6, DR1, ERBB3, GPRASP3, H2BC8, HAB1, HTR3A, IGHM, IL13RA1, IL22RA1,
JMJD7, KEAP1, KRT5, LAX1, LMO4, LSM14A, MARS1, NALF2, NOS2, NOTCH2, NPEPL1, NPRL3, NPY, NR3C1, PKLR, PLEKHJ1, PLK1, PRAF2, PRAMEF11, PSMB10, PTMA, PTPN21, PTPN22, REEP4, RETREG2,
RHAG, RPA1, RRP1B, SLCO5A1, SOX11, TAF4, UBR5, UCP3, URI1, WASHC3, WNT7A, WSB2, XK, YWHAQ, ZNF365, ZNF821, ZNF83, ZWINT, ZXDB

Down-regulated or lower (51):
- ICAM1 (intercellular adhesion molecule 1)
- CIB2 (calcium and integrin binding family member 2)
- CEACAM5 (CEA cell adhesion molecule 5)
- BNC2 (basonuclin zinc finger protein 2)
- ACSL5 (acyl-CoA synthetase long chain family member 5)
- ABCA2 (ATP binding cassette subfamily A member 2)
- ALDH3B1 (aldehyde dehydrogenase 3 family member B1)
- PHGDH (phosphoglycerate dehydrogenase)
- HADHA (hydroxyacyl-CoA dehydrogenase trifunctional multienzyme complex subunit alpha)
- SKIC2 (SKI2 subunit of superkiller complex)
- ZNF783 (zinc finger protein 783)
- DNAJC22 (DnaJ heat shock protein family (Hsp40) member C22)
- BBS7 (Bardet-Biedl syndrome 7)
- B3GALT1 (beta-1,3-galactosyltransferase 1)
- AP1M2 (adaptor related protein complex 1 subunit mu 2)
- CALU (calumenin)
- GABBR1 (gamma-aminobutyric acid type B receptor subunit 1)
- DOCK6 (dedicator of cytokinesis 6)
- AOX1 (aldehyde oxidase 1)
- BRD3OS (BRD3 opposite strand)
- DYNC2LI1 (dynein cytoplasmic 2 light intermediate chain 1)
- CLEC4M (C-type lectin domain family 4 member M)
- DHRS9 (dehydrogenase/reductase 9)
- ZNHIT6 (zinc finger HIT-type containing 6)
- GP2 (glycoprotein 2)
- HFE (homeostatic iron regulator)
- NTRK2 (neurotrophic receptor tyrosine kinase 2)
- RREB1 (ras responsive element binding protein 1)
- EML3 (EMAP like 3)
- ALDH6A1 (aldehyde dehydrogenase 6 family member A1)
- SLC26A1 (solute carrier family 26 member 1)
- CHRNA3 (cholinergic receptor nicotinic alpha 3 subunit)
- CENPS (centromere protein S)
- CEP97 (centrosomal protein 97)
- CASP6 (caspase 6)
- HCG4B (HLA complex group 4B)
- LAMB4 (laminin subunit beta 4)
- COMT (catechol-O-methyltransferase)
- HLA-DRA (major histocompatibility complex, class II, DR alpha)
- FZD7 (frizzled class receptor 7)
- AKIRIN2-AS1
- ZNF79 (zinc finger protein 79)
- TMT1A (thiol methyltransferase 1A)
- OPRM1 (opioid receptor mu 1)
- EPS8L2 (EPS8 signaling adaptor L2)
- RAI14 (retinoic acid induced 14)
- ZNHIT2 (zinc finger HIT-type containing 2)
- CSPG4 (chondroitin sulfate proteoglycan 4)
- KIF2C (kinesin family member 2C)
- CAMK1G (calcium/calmodulin dependent protein kinase IG)
- CENPC (centromere protein C)
